Organism: Homo sapiens
Source: Enrichr library LINCS L1000 Chem Pert
Set type: genes differentially expressed after treatment with a drug or compound
Resource: https://clue.io/

Up-regulated or higher (21):
- ADRA1A (adrenoceptor alpha 1A)
- BDH2 (3-hydroxybutyrate dehydrogenase 2)
- CCKAR (cholecystokinin A receptor)
- CDHR1 (cadherin related family member 1)
- CRBN (cereblon)
- CREB1 (cAMP responsive element binding protein 1)
- DTL (denticleless E3 ubiquitin protein ligase adapter)
- MBNL2 (muscleblind like splicing regulator 2)
- NR0B1 (nuclear receptor subfamily 0 group B member 1)
- NR0B2 (nuclear receptor subfamily 0 group B member 2)
- PLXDC1 (plexin domain containing 1)
- PLXNA1 (plexin A1)
- PPP1R14B (protein phosphatase 1 regulatory inhibitor subunit 14B)
- PTMA (prothymosin alpha)
- RFPL2 (ret finger protein like 2)
- RFX1 (regulatory factor X1)
- RPL18 (ribosomal protein L18)
- SLC3A2 (solute carrier family 3 member 2)
- SOD2 (superoxide dismutase 2)
- SPINK2 (serine peptidase inhibitor Kazal type 2)
- SRC (SRC proto-oncogene, non-receptor tyrosine kinase)

Down-regulated or lower (9):
ZNF79, ZNF783, ZNHIT6, ZNHIT2, BAHD1, CEP85, SMAD3, ATP9A, CREBBP

Gene set: CPC015 MCF7 6H-sappanone a trimethyl ether-10.0
